Organism: Homo sapiens
Source: Enrichr library LINCS L1000 Chem Pert Consensus Sigs
Set type: genes differentially expressed after treatment with a drug or compound
Resource: https://maayanlab.cloud/sigcom-lincs/#/Download

Up-regulated or higher (249):
HOXC6, S100A12, LYZ, CA2, RNF167, AZGP1, CDC25A, ITGAM, SH3BGRL3, SLC17A3, HSPA1A, FCN1, PPP2R1B, UBE2G1, GNA11, EMX2, CRISP3, DEFB1, IMPA2, RNASE3, DIXDC1, DLX5, CS, CAMP, SLC47A1,
THAP11, PRPF4, AKAP7, TGFB1, PLK1, TPSB2, UGT8, DMAC2L, PDSS1, LGALS2, G0S2, FHOD1, SELENOP, ELANE, ODC1, VTCN1, RDX, MID1IP1, FLRT3, HPN, BAMBI, LPAR6, MFN1, CEACAM8, ASB13,
TIMM8B, FLNA, GFI1, SLC3A1, APOBEC3A, NPR3, PPAT, HMGB3, FHL1, PPP2CB, SMAD1, ANP32A, S100A8, HSD11B2, DCK, YAP1, S100A9, ZNF586, TCN1, BSG, NFE2, ZNF281, PFKP, YWHAH, ZBTB35,
LMNB2, MMP9, MAP7, GALNT3, ALOX5AP, PGGHG, CDC20, CCNE1, SLC1A1, VNN1, NSMF, CTPS1, VCAM1, PPP1R1A, FPGS, YWHAE, GUCY1A1, IGFBP2, CCNA2, CLC, ASRGL1, MRFAP1L1, PKD2, ACAT1, SSBP3,
PTGER3, TACSTD2, LRP2, RETREG1, DDX10, BIN1, PHYH, MCM10, AKR1C2, PRKCB, TNNT1, TYMS, ARG1, NRP1, EDN1, NREP, HSPB7, UBE2E3, PSTPIP2, C2CD2, DEFA4, OLA1, POSTN, UCHL1, GALNT6,
SST, F2RL1, SHTN1, PXMP2, SPINT2, CYTL1, CBX6, NFATC3, CA12, RASGRP1, EPHX1, SHMT1, ALDH1A1, LCN2, APMAP, RNASE2, GULP1, EFHD1, LTF, CHI3L1, TFPI2, EAPP, TPM4, EXT1, SLC37A4,
DLX2, CTSG, YME1L1, ALOX5, BHMT2, MGAM, RETN, DNAAF2, CSTA, TCL1A, ARID1A, BCL7A, VPREB3, HK2, SCGB2A1, CDH16, CEACAM6, SPTSSA, SLC25A46, ANPEP, PPP6C, C1QBP, SCGB1D2, THAP12, AK1,
G6PD, MMP8, RAB4A, CITED2, SSX2IP, SERPINA1, EPB41L4B, FRMD4B, ANXA3, ALDH2, RIDA, CKB, SIRPA, TEX30, RAD51C, TPD52L1, ZBTB18, AZU1, GCA, CCL20, RTN3, HOXB6, BPI, RHOBTB1, CUX1,
PRG2, RRS1, CDA, GATM, CBR1, CYP1B1, QDPR, TMEM14B, MMP7, HP, AKR1C3, TSPAN6, FDX1, CDS1, KPNA4, RPRD2, AOC1, POLR2I, S100P, BEX4, NFE2L2, FOLR1, CST7, TNFRSF11B, PNMA1,
EEF1A2, NIP7, NPM3, HSPA6, PGAM1, PFN2, SLN, MTF2, GRB14, SOX2, AASDHPPT, IFRD2, ZYX, RAB5C, PRTN3, WFDC2, PDZK1, MS4A3, DAZAP1, MNDA, CRYAB, CYFIP2, SVIL, RIMS3

Down-regulated or lower (245):
SCUBE2, SLC35G2, CD55, SEC31A, SLC25A6, CLEC2B, DAP, TMEM45A, EPYC, S100A2, DDIT3, GTF2IRD1, ENO2, IL13RA2, CXADR, SERINC5, ZNF266, RAP2A, DLK1, EIF1, SPINK1, TAOK3, PTGS2, HPGD, BHLHE41,
NCAM1, HEXB, SPRY4, PDZD2, SYNM, CRTAC1, LMNA, SERPINB9, SWAP70, MYOF, TRIM22, HAGH, IL20RA, MSLN, SMARCA2, PCSK1, ASCL1, GADD45B, NUCKS1, ANXA10, RNF128, SLITRK5, PIN1, NPAS2, NOTCH2NLA,
SPRY1, MAGED2, FAM13B, FBXL12, GTF2H3, PLAT, CD40, P4HTM, SEMA3C, IGSF1, PLXNA2, LOXL2, BRD2, GSDME, ABHD4, ITGB5, FBN1, IFRD1, ZNF721, TXNIP, RBM34, MATN2, LOX, NANS, TYRP1,
ALCAM, HSPA8, GPX2, UBE3B, LBH, WDR7, FOSB, GDF15, NCALD, MOXD1, IL6, DNAJA3, TUBB6, ISLR, LXN, BCAP31, LRP4, EIF5A, ITM2C, NPC1, WEE1, ADAM12, GBP1, PPARG, TNFSF4,
MIA, RPA1, ITGA3, RNASE6, EPN2, HS3ST3A1, MAN1C1, KRT13, UPK1A, TMEM255A, LAMA4, SERPINI1, RFX5, SEMA5A, PPL, BMS1, FBLN1, PTGER4, SRPX, ZNF160, MRC2, CHST1, APOD, SPRED2, MGST2,
TRIM14, SPARCL1, TCIM, TMEM204, EIF5, HSD17B4, CRIP2, HAPLN1, PSMB8, CXCL10, PLCE1, ATF3, SCG2, NVL, NCOA4, TPD52, COL11A1, BCHE, LMO3, CLCA4, SERPINB4, SERPINB3, TOMM20, INPP5F, CHMP4A,
FOXF1, APOC2, EIF3G, TENT5A, BBX, PPP1R15A, VPS35, MXRA5, IDO1, CYP4B1, EZR, CAST, CROT, TCEAL2, COG7, COPA, MSMB, SPAG16, TBX3, COL9A2, PSCA, ETV5, AMIGO2, P4HA2, PBX3,
TM9SF3, IRF1, HSP90B1, GPRC5A, MDK, A2M, FABP4, AKR7A2, XYLT1, HELLS, DHRS2, DROSHA, PHLDA1, JAM2, ABAT, HEY1, VPS41, NDNF, MCOLN1, GREM1, CREBL2, GPRC5B, TMED3, FAT1, PUF60,
DEPP1, CSRP1, HSD17B2, TUBA1A, NR2F6, TCF7, UST, CFH, NR4A1, MAFF, PLPPR4, TSPAN13, RGS1, ELF5, KCTD7, UPK3B, ALOX15B, SELE, ARHGEF40, TBC1D8, ZW10, RGS16, KLF5, RAPGEF2, RHOBTB3,
TMEM100, TRIM29, NID2, PHIP, ANXA5, AHR, HNMT, MTCH1, PRKAR1A, HMGCS1, BEX1, PCDH17, CCN2, CEACAM5, ANOS1, ROBO1, OXTR, APOC1, TIMP3, ALDH1A3

Gene list: GW-7647
